# GSE168401 1 V 3 HARMINE HUMAN

Organism: Homo sapiens
Source: Enrichr library RummaGEO DrugPerturbations 2025
Set type: genes differentially expressed after treatment with a drug or compound
Resource: https://rummageo.com/

Up-regulated or higher (718):
DTYMK, EMC3, RINT1, EIF2B2, ELOB, RCC1, METTL16, GALNT3, CSKMT, MCU, DCTN4, PLPBP, EMP1, THG1L, FLNC, AMFR, YAF2, SGTA, PITPNC1, DDX23, KCTD20, DCUN1D2, CBLL1, ZNF664, EFHD2,
PRAMEF8, ANKRD40, CDC5L, RTTN, DHX30, RHBDD2, TRIM48, LSG1, CSGALNACT2, RC3H1, LAMTOR2, RBM28, ZNF37A, DCTN5, HAL, SEC24B, SERINC1, GUCA1B, GATAD2B, DYNLT2B, SH2B1, USP30, ZNF473, NAA16, CTNNA1,
NELFB, DOK3, F11R, PEMT, HSBP1, NOP2, IL10RB, DUOXA1, TUBA1A, PIAS1, ZSCAN25, SLC35B1, ADAM32, SERPINB1, STARD7, TRIM49C, FAM120AOS, RASL10A, ARFIP2, IGBP1, CEP120, WDR55, FAM168A, KCNK7, OTUB1,
COQ3, AAR2, CENPS-CORT, SLC4A5, ZBTB39, MAOB, PRAMEF1, SLC1A1, TTC17, ETV3, THEMIS2, ACSF3, DNAJC9, ZNF713, ARK2N, CTTNBP2NL, RNF227, TUBB6, FUBP1, CYP2J2, ZNHIT6, DDX39A, PDRG1, TRIM49, VPS4A,
SYT12, SRRT, TMX4, AAAS, HDDC3, SCAF11, GRWD1, NSRP1, HSPA1B, MED15, KIDINS220, EIF5, RBM8A, JRK, SAFB, LILRA6, GRIN3B, MTPN, ZNF496, ZNF22, ZZZ3, PRELID3A, DUSP5, TIMELESS, USP7,
CDC23, MRPL54, FSCN2, FAN1, SLC3A2, DENND6B, HSBP1L1, RBM22, NAXD, KLF6, SANBR, TMEM87A, SUV39H1, PTGES2, CPSF6, MPPE1, ZNF251, TNIP2, S100A14, DDAH2, C17orf75, C3orf52, NUTF2, CTRL, SRP68,
IQGAP1, CEMP1, TMEM140, CILP2, LRRC8C, CEP128, SDC4, PCIF1, NME6, AHCTF1, CPAP, AUP1, ZNF513, NIP7, GNMT, SNRNP27, PEF1, CARD18, TSPAN13, ENTPD1, SNRPC, POLK, ZNG1A, MAP3K7, NEFL,
PRMT2IP, EIF2B5, METTL6, C20orf96, GRB2, TRIM43B, TSFM, MIPEP, HNRNPR, MKNK2, SSRP1, ANXA2, SSNA1, DMRTA1, CBX5, AMOTL1, SLC7A6OS, SNRNP70, RBMXL1, RBM39, SUGP2, SNRNP48, MUC20, CTBP1, AK4,
FANCA, DDX56, ATG16L1, IFNGR1, RBM42, TINCR, ATG4B, TERF2, RPL9, DNHD1, SSU72L1, SCRIB, NEB, CREBZF, SPRED2, TEX53, MRPL58, VRK3, DPY19L4, CNBD2, TENT2, ZNF589, ATP6V0A2, ZNF33B, PRRT3,
SAP18, RABL2A, BCLAF3, ZNG1F, CCDC17, MTFP1, DCP1B, KCNS1, FAM168B, UBAP1L, CHERP, TMPPE, C18orf54, ZSCAN26, MIDEAS, DMAP1, RPN1, PYGM, MMP16, PRPF3, OVGP1, TSTD1, CDO1, GFUS, USP47,
AZIN2, CHORDC1, C2orf68, FYRD1, TRPV6, PRPF39, PITRM1, MAN2C1, SLC8B1, WWOX, RBX1, KIF17, JMJD6, CNTF, GTPBP3, AOC3, TMEM216, GATC, TTC5, SARM1, TMEM240, UQCC3, RP9, BICRA, UBE2M,
CAP1, TUBB2A, FNTA, EWSR1, SLC35A1, MED22, TTC38, SYTL4, TELO2, RTF2, AQP2, TMEM86B, ARPC5, DNASE1L2, SDR42E1, GCLC, HNRNPC, TMEM11, HUS1B, TUBGCP4, PRAMEF2, GSDMB, G3BP2, PRPF38A, FA2H,
PPY, MEN1, ZNF326, ZFAND2B, KLKB1, AK8, ANKK1, DUSP16, PNN, CPA4, CEP95, CSNK1E, LARP4B, SH3BGRL3, TMOD2, EMP2, GPATCH11, HSPA4, KCNN4, PSPC1, NEK3, PITHD1, RALB, TPM3, RBM25,
UBXN2B, FUT5, TBCCD1, USP46, DGAT1, SMARCA5, MEF2B, CNBP, METTL2A, CALML4, RSRC2, TXLNA, EI24, WRAP53, RPS10-NUDT3, LIF, DCAF10, FYTTD1, YOD1, CBX6, CCDC144A, WRN, NDUFC2, NR2C1, EDRF1,
TRIM51G, HMGA1, TAF5L, TLK2, TYW5, LETM1, CSNK2A2, TMEM134, DFFA, TMEM109, CRABP2, MEIOC, POFUT1, CNIH4, DHRS7, PUM1, POLDIP3, ONECUT3, CCDC62, UNC119B, KCP, FBXL6, CDCA5, GPRC5A, BCS1L,
ZNF215, SEC62, SETD9, PTGR2, NCKIPSD, RPRD1A, CMTM1, ARL9, FBXW2, KLHL11, SLC30A4, MFAP4, DYRK4, TMEM167B, PPIP5K1, SEC31B, CTDSP1, VTI1B, RLF, TAS2R5, ARHGAP8, MYH4, MYNN, HSP90AA1, PCMT1,
TRIM49D2, CEPT1, VAT1L, UBXN2A, TRIM64B, AGER, AOC2, MANBAL, KLF12, TMED5, FBXW8, TEDC1, KLC1, GRIN3A, CLHC1, ARL6IP4, RBM4, HOOK3, UBE2L3, WNK4, VSIG1, MYH7B, CCDC22, P4HTM, BRD7,
PARP2, SEMA4D, SCART1, TNXB, CHMP2A, NBPF4, ARPIN-AP3S2, ZFP1, SNAP47, MYH13, ACIN1, CAPRIN2, CFAP44, MYH2, MYH8, RIOK2, DHX16, ZNF445, SMAGP, PEX39, STIP1, CNOT1, KCTD3, ZDHHC3, OGFR,
MYO5C, RTN3, DTD1, SH3GLB1, FOXK1, RBBP6, GTSE1, PTPN23, RNF112, SMTNL1, DERL1, NFIL3, KLHL35, CD74, UNC119, FBXO10, SMG9, TDP1, CLPB, RABL2B, FBXO36, THOC2, C20orf204, LDAF1, DDN,
SMARCD1, DDIAS, MED24, TIRAP, AASDH, PDLIM4, DRP2, POLR1A, NAA50, CALM1, PLIN3, N4BP2L1, AGAP6, TRMT5, AGAP9, FBXW7, RNPEPL1, ZNF333, TMEM50A, ARF1, FES, MRI1, REPS1, SNAPC2, TFG,
DUS4L-BCAP29, SNX15, BCAP31, UBTF, SPATA33, TRMU, PRPF4, AP1S3, CCDC30, STX16, CEACAM19, KIFBP, PAK4, TCERG1, R3HCC1, WBP11, ACRBP, TUBB, NBPF3, LCLAT1, EZR, POTEE, LIN9, AP3S2, ZNF75A,
NPIPB7, ZKSCAN4, TRIOBP, BRD8, ARHGAP30, RRP8, ZNF696, GRAMD1C, PROSER3, SPDEF, MED8, INO80E, LSM14A, TMEM183A, ZNF197, FBXW5, NUCKS1, RBBP4, ANAPC5, RWDD1, RANGAP1, PRR5-ARHGAP8, PKD1, TAS2R60, BEAN1,
ARF6, MAGEL2, TUBGCP3, VTA1, KIF18B, DCDC2C, SMAD3, EIF2S1, TRAPPC8, RO60, PRAMEF7, RPL39L, SRGAP2, CCAR1, CCNG1, TMEM81, GORASP2, WASF2, FEM1B, MRFAP1, ROCK1, RIN3, EEF1AKMT2, KXD1, ZNF142,
UQCR10, LRRC59, PHLPP2, SNRPA, RPS19BP1, MMP24OS, MFSD6L, NDUFA2, RAD54L2, PTP4A2, MBD3L2, ZNF619, CHCHD7, SLC38A1, MCM3AP, FRMD8, RIMS4, SF1, DNAI4, FBXO4, GTF2F1, FBXO28, H3Y1, PLEKHG3, SCO1,
NOTCH2NLC, CAND2, ZNF33A, ARIH1, AP1M1, CCAR2, FBXW10B, FNBP1L, DNAH1, MRPL41, SUGT1, PGM1, CABP7, AEBP2, SMOC2, SPATS2L, MELK, POU6F1, BCOR, LTA, MTF2, DAD1, PGBD1, DDX39B, KLHL18,
DRC2, ATF3, EMSY, SLC5A2, PRDM11, ARHGAP21, AHDC1, FOXJ3, UPP1, IFRD2, P3H4, IL17F, NUFIP2, SLC10A5, PILRA, TRIM43, AVIL, KDM1A, HEATR5B, ATAD1, TRIM14, RABGEF1, IFT46, ALAD, AMY2B,
RELA, CREBL2, RING1, CCDC18, ASPDH, SGK3, EFCAB12, PAXBP1, TRIM49B, C15orf40, MTG2, TTC19, SNW1, CXorf38, DNAH17, ZSCAN4, PLAGL2, PLK4, CCND2, RNASE1, SMARCB1, SNX17, PRAMEF12, GKAP1, DNAJB1,
CAPN13, CD9, DUSP12, UBFD1, REEP4, HLA-E, RAD52, CA14, PTBP1, MMP10, RAD54L, TONSL, UIMC1, PSMB3, CHTOP, NKD2, PRKAB2, AEN, RNPS1, FAM133B, MC1R, CATSPERQ, CORO2B, NEK2, TRIM28,
DCAF4L1, GTF3C3, UNC93B1, EIF4ENIF1, MRM2, PEX26, DGCR8, PRKAB1, PRR22, NDE1, PRKAA2, CPSF7, SNAPIN, CLPTM1, HRNR, KPNA4, SAP30L, SNRPB

Down-regulated or lower (1399):
CD40 RTN4RL2 DDTL DONSON SLC67A1 TMEM62 CCL5 PCCA SLC6A9 TMEM229B HLA-DPA1 HDAC4 HOMER2 DARS2 SUN1 LRRC8A MAN2B1 TULP3 PRR5 L3MBTL2 SEMA3G ITGA1 TCTA NFIX PIK3R2
PTPRN2 SPTBN2 MUSK PIGM LMAN2L NCF2 FBH1 COL5A1 DNAAF5 H2BC21 EGLN2 SEC14L2 FBXO9 CCDC125 TCERG1L NUP188 HGSNAT SDF2 NDUFAF8 COL4A1 ZNF608 IMPA2 CDK5RAP3 MCCC2 PDIA4
VCL PBXIP1 LRRN1 NNT MEGF9 PTP4A3 ATP8A1 CARMIL3 TYRO3 LZTS1 LMBR1 VWF REPS2 DISC1 FAM234A CCDC92B PNPLA3 FKBP1A GRAMD1B IGSF8 NUAK1 PLEKHH2 NWD1 CFDP1 IGF2R
RENBP EXTL3 MYO5A SMPDL3B PHF10 CAPN1 PLPP2 PCLO TMEM214 SLC9A7 RASEF ADAM9 FKBP10 RNF121 ABHD14A IGFBP5 ENC1 RNF144A TBC1D5 MAP3K13 TLN2 SIMC1 NOTUM SLC43A1 ITPR3
PALD1 RSF1 COPZ2 LAP3 GLCE GLB1 MTUS1 ANO9 STUB1 CCDC80 SNN NOMO1 DPP7 GNPTG WFDC3 IKBKE MAF ASS1 EPB41 COL4A2 RHBDF2 GBP2 GPR137 PCYT2 ANTXR1
ASAP3 LPCAT3 PPP1R10 ZC3H12A NFASC M6PR OSBPL10 PLOD1 ARAP1 PBX2 ACO2 TNRC6C PITPNM3 CGREF1 PDLIM2 AP2A1 TFDP1 IARS1 LIMD2 GPD1L CNKSR2 PIGN SYT16 LPAR5 FZD6
ANK1 GPC4 VARS1 OGFOD3 POTEF CHSY3 AMMECR1 TPM1 LAMC3 GPSM3 LGALS3BP SLC44A2 PXDN PTPRK UBE2L6 EXD2 COL5A2 AASS IL23A CNNM2 ACAP3 FSTL3 LYRM1 BST2 RAB11FIP4
FHL2 DGLUCY MVB12A TMEM230 NR1D2 ITGAM MCF2L SH3D19 DOP1B MTURN TTYH3 RAB29 TCIM ITGB1 NANOS3 BBS9 SYN2 LAMP1 MYOF MAP3K3 CHID1 MOGS SCN4B CIMAP3 CSPG4
SLAIN2 QSOX1 ERLIN2 TRPM2 WWP2 POMGNT1 SSC4D ARF3 HSP90B1 UBXN8 ZNF853 SYNC SEC23IP SUSD4 ASPH SNRNP200 FMO4 AK1 PFN2 DHCR7 TMEM164 TCEAL2 SLC20A2 ZNRF2 NFE2L1
PRMT5 IDI1 ENPP5 NTAN1 RPUSD4 ZBTB40 B4GALNT1 ZNF747 THRAP3 TSPYL4 MAPK9 TMEM106C APOL1 CGN TLE2 STAT6 CNTN4 ESYT2 CTSZ ANGEL1 ISOC2 POLA1 CASP4 CTSS PROKR2
SLC12A6 CYB561D2 KCNN1 SLC9D1 UFC1 RORA VDR TPST1 MSMO1 MANF NSMAF NEO1 NXPE3 DACH1 ASPSCR1 CLIP3 CSF1 YIF1A KDM4C KIF1A KPNB1 SNX8 ARHGEF40 DIRAS1 THY1
TMEM151A NOTCH3 GRN PTPRN TMED10 ZDHHC16 CHRD DKK3 GAS6 SNF8 CCDC9B EBI3 NBR1 UBE2G2 DNAJB5 TEKTIP1 DCHS1 ITM2B AIG1 NTM RAB3IL1 RHOBTB3 TEX19 AHCY LRRC49
CORO7-PAM16 AHCYL1 AMER1 CAMK1D COL16A1 TSHZ2 ABCG1 CTSA ERCC2 EIF2AK1 SORCS1 MAGED1 RAPGEF1 COL9A2 MEGF10 SURF1 DDX46 DNASE1L1 ARHGEF25 HLA-F PLXND1 GMDS PER3 PCYOX1 MOV10
PARP3 ARHGAP26 SLC38A10 RBM15B DECR1 NDUFB8 PYCR2 PDXK B3GNT3 PPT1 LTB SELENON LRRC37A2 SIK3 MRPL23 SYT2 RIN2 HIBADH SUSD1 SLIT3 KDSR DPP4 ADGRG6 ARMCX5 STAMBP
SLC27A5 GOLIM4 PLB1 KDELR2 LDLR LPXN FDFT1 SLC49A4 AKT3 GATD3 PPARG CRELD1 CRYBG1 MCUB ERC2 LMO4 CCBE1 FASN MAGED4 VPS13A NCAPG THYN1 EMC1 SHROOM2 VMA12
ATP2B4 KAT5 PRMT3 SYNPO MGLL DMXL2 NAGK LTBP4 TAPBP CNTLN LRFN3 H1-2 SIAE BLVRB INTS14 IGSF9 CREB3L1 DENND2B EXOC1 STAT5B MMP17 MEGF11 DPYSL5 COL11A1 RALGAPB
SCARB2 TEX29 SULT1B1 IFIT1 MOCS1 IL17RD MAN1C1 GALNT14 NOP9 ACAP1 EXTL2 SDC3 PRMT1 SUCLG2 ARHGAP10 ACTN1 CERS4 PDGFRB NUDCD3 TRABD2B CTSL SH3GLB2 XBP1 FKBP15 RBPMS2
RIGI ADAMTSL2 CENPT SH2B3 PLEKHB1 KCNAB2 PMPCA ADCY8 GNPDA1 EML3 PARD3B SIL1 OLFM3 NAA35 FSTL4 SPATS2 FUCA2 ZKSCAN2 CBX7 MAN1A2 COLEC10 CTSF EDEM1 SRPX2 CRIM1
DLX4 CERS1 RNMT C8orf88 APPL2 UTRN APEH TESMIN PLXDC1 CALR DOCK2 INTS3 TRANK1 DIPK1B CD82 PSMB10 OMA1 WBP1 CALCOCO2 UGGT1 MOSPD3 SECISBP2 PCDHB11 SDK1 PRKX
GABRB3 B4GALNT4 DISP2 TCF7L2 TP53BP1 ADAM15 MANBA ABLIM2 STYXL1 ABCA13 MAP4K4 KCNH2 FYB1 TMC8 SPIDR KANSL1L GMPR2 SQLE GPR162 SEMA4A TCAF1 CADM4 XXYLT1 BUD23 VOPP1
SDK2 PDZD4 EIF3C PCDHA10 PPFIBP1 ZBED3 TMPRSS4 DENND11 LAMA1 ASTN1 CANX UQCC5 NOVA2 LARS1 ADGRL3 GNAQ ECHS1 CERK NDUFS5 SYTL3 GRID1 GNAL ACY1 CRACD AVPR2
CFAP20 STEAP3 ST3GAL1 PKN2 EFNB3 MVD SNX9 DGKA HEY1 COXFA4L3 HHAT VANGL2 NAP1L4 GALNT15 CHD3 RAB15 NUP210 GUCY1A2 PCDHA12 IL7R COQ9 PLEKHG2 IL1R1 TAPBPL ADAMTSL3
NUCB2 TNNI3 WDPCP MLEC G2E3 BIRC7 MYLK LONP1 PHC1 MAPK3 KYAT3 DELE1 SLC43A2 EXT1 HSD17B4 CORIN NKD1 USP18 MYCBP2 FAM20C PARP4 CGNL1 DNAJC13 LRPAP1 BHLHE41
TSTD1 NNMT ITIH5 YIPF3 LOC102724560 PCDHB10 GSN TRIM47 VIPAS39 ZSCAN18 NDUFS3 WDR77 SPTLC1 CDC14A ARPC4-TTLL3 CTDSPL LRIG3 PELI3 MRC2 CENPM SLC6A8 ATP5MC1 GLCCI1 FBXL17 IGF2BP2
MLC1 RASA4 CCDC15 PHGDH HTR1D MYBBP1A TOX GABRG1 HYAL3 USP22 FAHD1 ADAMTS12 SRD5A1 TTYH1 DPAGT1 DOCK1 RSPO4 DHCR24 KIAA0319L ARHGEF17 SPART VPS36 LTBP1 TRIM8 PIGU
LTN1 TTC3 RNF157 NEGR1 GNS DCBLD1 NCS1 ENPP1 GPRASP2 WASHC5 ZFP91 SUMF1 CACNA1G CHST14 CTU2 ALMS1 SCRN2 SYCP2 CYP27A1 MTHFR CHKA SPATA31H1 BTN2A2 GTPBP1 PREX1
GNE PIH1D1 ANK3 MOSMO VPS35L SAMD4B ZCWPW1 SYCE1 NLRC5 EPOP ASAP2 MOGAT3 DNPH1 STMN3 NOL8 GALNT1 SLC41A3 MEIS3 BMP4 GDPD5 IDUA C1QTNF1 WDR48 SLC45A3 GLIPR1
CDHR1 TBC1D16 GUSB DNM3 CADM1 SOAT2 VGLL4 KLK6 LRRC45 CLPTM1L IFI44L SEMA3F PARS2 NCAM2 DHX9 LAMC1 BACE2 SOAT1 SLC38A7 TMEM43 CANT1 POLR2J3 FOCAD DCTN1 MMP14
AP2B1 SCGB1D1 MOGAT2 CDC42BPA PRKCG ERG28 IRS1 CLTCL1 GOLGA8B CENPVL3 PHKB EMG1 H4C15 HYAL2 RNF5 RGS3 XYLB FN1 RRP12 CREG1 TM7SF3 OS9 SEMA4F ITGA5 AMPH
IGSF3 DNAJC30 MTHFD1L NFATC2IP CHPF FARP1 OSTC NAGLU CD276 C2orf76 C3AR1 CASP6 WRAP73 MYO7B PITRM1 QTRT1 MPP2 COL12A1 MRPS27 TMEM86A LEPROT C12orf75 OAS1 METAP1 USP25
PLAA PIGT GPM6A PLCB2 FUT8 SVIL AFF1 ATP6V0A4 PDZD11 SIGLEC15 LOXL3 OGDHL CLSTN3 UQCC2 PTGFRN VASN ORAI2 PPP3CA F2R PACS1 NFATC4 PLEKHH1 TMEM132E PPIC NT5DC2
LRP8 PCF11 CDK5 PCMTD1 TMX3 ASPHD1 BDH2 CACNG8 SCUBE3 HLA-B TRIML2 RCBTB1 PDSS2 SERPINE2 SMAD6 FGD1 LIMK1 LRP5 HLA-A WWC2 B3GAT1 LRP10 ZER1 AGA HMCN1
PFKM GPRIN1 S1PR2 PCCB TIMM10B DDR2 SEMA6B RNPEP PADI1 PCOLCE UBAC1 CNPY3 DSE CLN6 GLI3 ZNF268 DCTD CST7 TEAD2 ANXA4 NDUFA10 RARG NSMCE1 ATP6AP1 SLC30A1
GPR173 EFEMP2 MMP2 AK9 DNAJC10 FMN1 LRRC15 HMGCR OGDH PPM1E MYOM1 ARB2A SETX PRDX5 SCARB1 PIR TP53INP2 CCN3 IL4I1 PSTPIP2 UGGT2 SOX4 ZNF623 COL22A1 PKP4
TPM4 XPO4 EXOSC1 MTA1 MIMS2 TOM1L2 MRPS15 TMLHE PDPR LTBP3 NUP214 PCDHB5 MRM1 B4GALT5 MTOR TRAPPC13 PRDX2 ITGBL1 SALL2 EMC10 SCLT1 STRIP2 SLC25A29 CDK5R2 RNF146
GXYLT2 SLC9A8 TGFBI KCNJ8 BMAL2 LEMD2 SCMH1 ANKRD44 ATP2C1 GUF1 MPP7 AGBL5 TASOR PLXNA4 TARS1 ABCA2 ASL BTN3A3 IL21R KIRREL1 PLAT RRAGD IFI30 SHC2 FZD10
FBXL16 PPCS C1QTNF2 CARD16 GYG2 TRAPPC6A MYCT1 FGGY ABR RAB42 PBX1 COQ2 GALNT2 L1CAM KCNIP3 GPR3 MANSC1 TIMP2 KRT7 PDGFC ATP11A DENND4A USP32 LCTL ACBD4
PDE5A CTPS1 MOSPD2 UFSP2 ATP1A3 CPQ TP53 TMEM143 NPHP4 ACOXL HNRNPL ACVR1 ATAD3A VEGFB SETD7 JDP2 INTS13 TRA2A KIAA1217 SEMA4G ROBO1 ATRX UBAP2 CALD1 CSMD2
BEX2 METTL4 PIK3R3 HOXB9 FOXK2 TMEM138 XKR4 FAM131B GTF2H5 HR CKAP4 CHD1L GRK3 ARL13B SLCO2A1 CXXC4 LPL INAVA YTHDC2 BCLAF1 VPS26B AGTRAP SLC8A2 KIF1C SEPHS2
ADTRP AIFM1 HKDC1 CASP1 SP140 CEP70 TMEM132B XPR1 EIF4A2 CDH2 PLCD3 AKT2 GSAP VPS41 PPP1R3B MMP1 TMEM8B GCC2 ERAP1 AMDHD2 ZNF667 F8A1 AP3B1 MDGA2 C1orf56
USP43 B4GALT4 BMP5 WWC1 GLP2R SCFD2 PODXL GLG1 AMIGO2 ASTN2 SLC18A2 ARMH4 LAMA4 FNDC3A TXNDC5 COMMD10 STT3A FERRY3 RASA3 ADM2 INPP4B COMT SMARCC1 ATRNL1 HPS4
ABCD1 RNFT1 SCPEP1 ANO3 WDSUB1 NOP14 GPR137C DACT3 MPV17 ABCB4 TUBGCP2 NPFFR2 FIBP SLC37A1 FASTKD2 GLRX3 ATM SEMA5A TEF CRLF1 CMIP SEPTIN3 SMARCC2 PSMD4 KIF3B
TIMM23 EIF2S3 TMEM141 PCOLCE2 SAA2 JOSD2 PLXNC1 AGAP2 RELL2 ZNF165 EEF1B2 MAP3K7CL HDAC9 EPHB6 FBLN5 PLOD3 MSI2 UROS EIF2D VPS50 VSTM1 ZMYND11 TENM4 FPGS SH2D5
RNF103-CHMP3 RALGAPA2 PRPF6 TRIM2 ADCY7 ALOX5 CHRM4 VCAM1 PLA2R1 WWC3 SLC44A3 TNFAIP3 PFKFB2 CDC42BPB CHCHD6 DLGAP3 IGFBP7 HBA2 PPIB STXBP2 ASMTL PSME4 SEZ6L2 ARFGAP2 UAP1L1
LACC1 NMUR2 TMEM260 DDX60 NREP CCNE1 SHANK1 PIGK TAGLN RUVBL2 ATP5PF HDLBP KRT79 INPP4A MTCL1 DDX51 MICOS10 PHF7 SLC35E2B THAP10 NUCB1 FCGR2A ADGRB2 CACNA2D1 PTPN3
RPS6KA2 PCSK4 NYNRIN KIAA1958 TTLL11 UQCRC1 FGFR4 SLC6A15 MBOAT7 MBD4 OLFML3 RAB26 ZNF318 DNM1 SEL1L3 AIF1L GALNT6 STIMATE RBM4B FAM171A1 PDIA6 ZNF157 GLB1L TUG1 PRKG1
LRRC3 EXOC4 SLC25A24 FLG PHACTR2 SHC3 TTC39A MBD5 NOMO2 ACO1 THBS1 HORMAD1 VEGFA IGFBP4 MORN2 SLC16A13 APLP1 BTAF1 CRYBA4 RHOQ NDST1 NPTN OPLAH WNT5A DNASE2
C6orf15 CLOCK SRF SMYD3 ZFP41 PRPF8 CYTH3 ANO2 GNA12 GPR176 ASAH1 CRELD2 EEPD1 TNFRSF10B TGFA ANGPTL2 SLC22A5 XPOT TBCD FDPS AGPAT1 IGLON5 LRIG1 SLCO4C1 NIT2
NRXN2 TNFRSF11B ZCCHC14 PCDHGC3 ITGA7 KREMEN2 KLK10 PIGV IFIH1 CLSTN1 PNKD DPYD WIPI1 CACNA2D2 SFXN2 CALU HSPA5 DCHS2 ALDH1L1 SLC41A1 MRPS10 NCLN PLA2G7 CDC50A ADAMTS6
SORT1 PCDH17 GRAMD1A BBS2 PPP1R26 ACD HSPA1L TIMM13 DOCK11 P3H3 MOCOS ERP29 CSGALNACT1 UBXN4 SAMD9L SREBF2 IL4R UNC13A HSPG2 GAPVD1 ACSS2 SPNS2 DHX40 CCZ1B PPP1R21
PLAC8 CDH13 TMEM68 DOCK9 GALE RASSF2 IFIT3 QPRT CLCN4 P2RX5 CILK1 HMGCS1 LPIN2 GRAMD4 CNIH3 SEC14L1 COBL RAB13 AK2 BAG6 MAT1A FBXL14 SHOC1 CDK15 WBP1L
ADCY1 USP33 NPRL3 B2M SUN3 DOCK4 MPND GSTM4 CARMIL2 TAF9B TRMT2B ALPL HEXA CYB5D2 TRIQK HIBCH SUMF2 UQCRC2 ABHD3 FZD8 GPA33 MPC1 RNF130 NOTCH4 ZNF83
OST4 EPHB2 GLRX C1orf116 SLC66A1 FRYL MBTPS1 SHANK2 NRG3 CLU FGF1 SLC2A6 IGF1R STARD4 BACH2 IL13RA1 TRPM8 DDR1 TRAF7 COMMD9 PDIA3 NCSTN DOLK TRAM2 ERBB2
PTPRU LAPTM5 SIN3A BMF LRRC4B GAA PLCG1 TMEM268 GBA1 MDK TRAPPC9 LMBRD1 PTPRG CPAMD8 OASL EGFL7 JAKMIP2 SLC7A2 TOX4 TENM1 ADAM28 ABHD16A TMEM132A CADM3 SNX13
PAPPA2 SLC48A1 IFITM3 PTPRR DIP2C SSTR2 SLC25A10 SPG11 PTPRA HYOU1 GLI1 PCNX2 ERBB3 ATF6B TENM2 TSPAN1 MYORG B4GALT1 SCN5A GCLM TNFSF13 GAREM2 MYH16 PCDHA11 RAP1GAP
ITGB5 TMEM170B EXOC2 ELOVL6 GOLT1A BORCS8 NDRG4 CHRNB1 KCNH1 SHMT2 SOX12 NETO1 ABHD15 ARFGAP3 TRAPPC2L ENSA PEG3 SSH1 PRUNE2 SH3TC1 ST6GALNAC3 CYP4F11 F13A1 UNC13D

Study: GSE168401
